H1-2
Homo sapiens, CM4AI KOLF21J CRISPRi Gene Perturbation Atlas, Harmonizome

Up-regulated genes (213):
ADRA1B, AGO2, ALLC, AMER3, ANKRD22, ANO3, APOA5, APOBEC3A, APOBEC4, APPL1, AQP1, ARHGAP30, BEST3, BPIFC, BSX, C1QL2, C8orf48, CACNA2D3, CAPN14, CATSPERD, CATSPERH, CAVIN3, CBX8, CCL3L3, CCR3,
CCR9, CDCA7L, CEP295NL, CFI, CH25H, CHRND, CNRIP1, COL14A1, CSAG1, CSNK2A3, CXCL13, CXCR6, CYFIP1, CYP21A2, DAO, DMRTB1, DMRTC1B, DSPP, E2F8, ECEL1, ELAVL1, ENPP2, ESS2, FAM177B, FAM180A,
FBXL17, FBXO40, FCN3, FGR, FKBP1C, FMOD, FOXI2, FRG2C, FXYD3, GABRB3, GADL1, GBP6, GCKR, GET3, GLIS3, GOLGA6L4, GP1BA, GPR101, GPR37L1, GPR39, GUCY2D, HBG2, HBZ, HCST, HES7,
HLX, HORMAD1, HS3ST6, HSD17B3, HSF4, HSF5, HTR3E, ICAM2, IFITM5, IL33, IRGM, IRX4, ITGB2, ITGBL1, KCNH1, KCNN4, KCNU1, KDM2A, KL, KRT72, LAMC2, LGALS9, LGALSL, LGSN, LIN52,
LMTK2, LONRF3, LRRN4, LTBP4, LY6S, MARCHF9, MATN1, MCF2, MFAP5, MIA, MIOX, MORC1, MORN4, MS4A15, MS4A5, MSLN, MT1M, MYBPC3, MYOM3, NEUROD2, NFKB2, NHLRC4, NOD2, NOL4, NPAS4,
NR4A3, NRXN1, NUTM2F, OR1B1, OR7C1, P2RX6, P2RY6, PASD1, PCDH12, PCDHB13, PDE6C, PEAR1, PEX13, PGR, PKP1, PLPP4, PLVAP, PNLIP, PNLIPRP1, POU4F1, PPBP, PRG2, PRH2, PRICKLE4, PTF1A,
PTGER1, PTPRN2, PVALB, R3HCC1L, RAET1G, RGS10, RGS8, RLBP1, RLIG1, S100B, SCN3A, SCNN1D, SEC61A2, SHH, SKOR2, SLC22A10, SLC22A9, SLC6A13, SLURP2, SMIM23, SMIM43, SMPD3, SNTA1, SOAT2, SPHK1,
STK36, STMN4, SULT4A1, SUN3, SYT15, TANGO2, TAPBP, TARM1, TENM1, TERB1, TEX12, TEX38, TLR7, TMEM88, TMPRSS12, TNFRSF14, TPBGL, TSSK4, TTC7B, TYW1B, VAV1, VENTX, VSIG10L2, VTCN1, WDR97,
ZBTB10, ZEB2, ZIC2, ZKSCAN8, ZNF141, ZNF215, ZNF34, ZNF442, ZNF492, ZNF57, ZNF648, ZNF800, ZNF831
